# CPC014 A549 24H-stock4s-23872-10.0

Organism: Homo sapiens
Source: Enrichr library LINCS L1000 Chem Pert
Set type: genes differentially expressed after treatment with a drug or compound
Resource: https://clue.io/

Up-regulated or higher (87):
- AAGAB (alpha and gamma adaptin binding protein)
- ALG12 (ALG12 alpha-1,6-mannosyltransferase)
- AP2S1 (adaptor related protein complex 2 subunit sigma 1)
- ARHGAP19 (Rho GTPase activating protein 19)
- ARID4B (AT-rich interaction domain 4B)
- ASAP2 (ArfGAP with SH3 domain, ankyrin repeat and PH domain 2)
- ATRAID (all-trans retinoic acid induced differentiation factor)
- BAG3 (BAG cochaperone 3)
- BAIAP2 (BAR/IMD domain containing adaptor protein 2)
- BLTP2 (bridge-like lipid transfer protein family member 2)
- BTF3P11 (basic transcription factor 3 pseudogene 11)
- CCP110 (centriolar coiled-coil protein 110)
- CD40 (CD40 molecule)
- CLCN7 (Cl-/H+ antiporter 7)
- COCH (cochlin)
- CYP1A2 (cytochrome P450 family 1 subfamily A member 2)
- CYP4A11 (cytochrome P450 family 4 subfamily A member 11)
- CYP51A1 (cytochrome P450 family 51 subfamily A member 1)
- DHX38 (DEAH-box helicase 38)
- DNM1L (dynamin 1L)
- DNMT1 (DNA methyltransferase 1)
- DPT (dermatopontin)
- EAPP (E2F associated phosphoprotein)
- EDEM1 (ER degradation enhancing alpha-mannosidase like protein 1)
- EHD2 (EH domain containing 2)
- EIF5 (eukaryotic translation initiation factor 5)
- ERG28 (ergosterol biosynthesis 28 homolog)
- FZR1 (fizzy and cell division cycle 20 related 1)
- GATA2 (GATA binding protein 2)
- GINS3 (GINS complex subunit 3)
- GJD2 (gap junction protein delta 2)
- GSAP (gamma-secretase activating protein)
- HACL2 (2-hydroxyacyl-CoA lyase 2)
- HHLA1 (HHLA1 neighbor of OC90)
- HK1 (hexokinase 1)
- HMGA2 (high mobility group AT-hook 2)
- HNRNPA3 (heterogeneous nuclear ribonucleoprotein A3)
- HUNK (hormonally up-regulated Neu-associated kinase)
- HUS1 (HUS1 checkpoint clamp component)
- IGF1R (insulin like growth factor 1 receptor)
- IGHM (immunoglobulin heavy constant mu)
- IL16 (interleukin 16)
- IL6ST (interleukin 6 cytokine family signal transducer)
- ITGB1BP1 (integrin subunit beta 1 binding protein 1)
- KCNJ12 (potassium inwardly rectifying channel subfamily J member 12)
- KDM5B (lysine demethylase 5B)
- KIF18B (kinesin family member 18B)
- LRPAP1 (LDL receptor related protein associated protein 1)
- MAP2K2 (mitogen-activated protein kinase kinase 2)
- MEIS3P1 (Meis homeobox 3 pseudogene 1)
- MRPL15 (mitochondrial ribosomal protein L15)
- MT1G (metallothionein 1G)
- MTMR7 (myotubularin related protein 7)
- NABP1 (nucleic acid binding protein 1)
- NBR1 (NBR1 autophagy cargo receptor)
- NCR3 (natural cytotoxicity triggering receptor 3)
- NEU2 (neuraminidase 2)
- NPRL3 (NPR3 like, GATOR1 complex subunit)
- NPTN (neuroplastin)
- OLFML2B (olfactomedin like 2B)
- OR1D2 (olfactory receptor family 1 subfamily D member 2)
- PARD3 (par-3 family cell polarity regulator)
- PATJ (PATJ crumbs cell polarity complex component)
- PIGF (phosphatidylinositol glycan anchor biosynthesis class F)
- PIP4K2A (phosphatidylinositol-5-phosphate 4-kinase type 2 alpha)
- PLCE1 (phospholipase C epsilon 1)
- POU3F2 (POU class 3 homeobox 2)
- PPFIBP2 (PPFIB scaffold protein 2)
- PPOX (protoporphyrinogen oxidase)
- PPP1CA (protein phosphatase 1 catalytic subunit alpha)
- PRAF2 (PRA1 domain family member 2)
- RAB31 (RAB31, member RAS oncogene family)
- SFRP1 (secreted frizzled related protein 1)
- SIGLEC8 (sialic acid binding Ig like lectin 8)
- SOS2 (SOS Ras/Rho guanine nucleotide exchange factor 2)
- SPATA6 (spermatogenesis associated 6)
- SPICE1 (spindle and centriole associated protein 1)
- SRCAP (Snf2 related CREBBP activator protein)
- TALDO1 (transaldolase 1)
- TANC2 (tetratricopeptide repeat, ankyrin repeat and coiled-coil containing 2)
- TAPBPL (TAP binding protein like)
- TFEB (transcription factor EB)
- TM9SF1 (transmembrane 9 superfamily member 1)
- UBR7 (ubiquitin protein ligase E3 component n-recognin 7)
- UCP3 (uncoupling protein 3)
- XK (X-linked Kx blood group antigen, Kell and VPS13A binding protein)
- ZKSCAN4 (zinc finger with KRAB and SCAN domains 4)

Down-regulated or lower (47):
- ATRX (ATRX chromatin remodeler)
- CALM1 (calmodulin 1)
- SLC25A16 (solute carrier family 25 member 16)
- GOLGB1 (golgin B1)
- DCAF15 (DDB1 and CUL4 associated factor 15)
- ZNF91 (zinc finger protein 91)
- CORO1A (coronin 1A)
- ZSWIM1 (zinc finger SWIM-type containing 1)
- ASAP3 (ArfGAP with SH3 domain, ankyrin repeat and PH domain 3)
- ASH1L (ASH1 like histone lysine methyltransferase)
- DYNC2LI1 (dynein cytoplasmic 2 light intermediate chain 1)
- ZNF862 (zinc finger protein 862)
- ABCA6 (ATP binding cassette subfamily A member 6)
- DDR2 (discoidin domain receptor tyrosine kinase 2)
- DSC3 (desmocollin 3)
- TSPAN4 (tetraspanin 4)
- RSRP1 (arginine and serine rich protein 1)
- ESS2 (ess-2 spliceosome associated protein)
- GLUD2 (glutamate dehydrogenase 2)
- GATA3 (GATA binding protein 3)
- HEG1 (heart development protein with EGF like domains 1)
- EPHB2 (EPH receptor B2)
- CIB2 (calcium and integrin binding family member 2)
- FAM120A (family with sequence similarity 120 member A)
- CDC14B (cell division cycle 14B)
- ERG (ETS transcription factor ERG)
- NOP14-AS1 (NOP14 antisense RNA 1)
- RAB27A (RAB27A, member RAS oncogene family)
- ZSCAN5A (zinc finger and SCAN domain containing 5A)
- CEP135 (centrosomal protein 135)
- ZNF586 (zinc finger protein 586)
- IGHM (immunoglobulin heavy constant mu)
- ATF7IP (activating transcription factor 7 interacting protein)
- CEP83 (centrosomal protein 83)
- ZSCAN2 (zinc finger and SCAN domain containing 2)
- DCAF6 (DDB1 and CUL4 associated factor 6)
- EPHB3 (EPH receptor B3)
- ZWILCH (zwilch kinetochore protein)
- MAP3K4 (mitogen-activated protein kinase kinase kinase 4)
- ADGRB3 (adhesion G protein-coupled receptor B3)
- ABCA5 (ATP binding cassette subfamily A member 5)
- APOC4 (apolipoprotein C4)
- KPLCE (KPRP N-terminal and LCE C-terminal like protein)
- TIMELESS (timeless circadian regulator)
- ARG2 (arginase 2)
- CDT1 (chromatin licensing and DNA replication factor 1)
- CD8B (CD8 subunit beta)
